# BRD-A79768653_sirolimus_HME1_24_h_1.11_um

Organism: Homo sapiens
Source: Harmonizome dataset LINCS L1000 CMAP Signatures of Differentially Expressed Genes for Small Molecules
Set type: small molecule perturbation
Association: gene-small molecule associations by differential expression of gene following small molecule perturbation
Measurement: gene expression by L1000 assay

Increased expression (75):
1060P11.3, ALDH1A3, AMIGO2, ANXA1, ARL4C, AXL, CA2, CCN2, CCND1, CDCA4, CFLAR, CHMP2A, COL8A2, CRIP1, CTSB, CXCL5, DACT1, DKK3, DSE, DSP, DST, DUSP4, E2F2, EFEMP1, FBN2,
FEZ1, FKBP11, FST, G0S2, GOLT1B, GPNMB, GPR137B, GPX1, GPX4, GRN, IGF1R, IL1A, IL1B, INHBA, IRS2, ISG20, LOXL2, MAP1B, MDFIC, MMP3, MT1F, P4HA2, POLD4, PSAP, PTHLH,
QPCT, SAT1, SCGB2A2, SERPINA3, SGK1, SLC1A1, SPARC, SQSTM1, ST6GALNAC2, SULF1, SYNE2, TCN1, TFAP2A, TFF1, TFF3, TGFB1I1, TNC, TOMM20, TPM1, TPM2, TUBB2A, TUBB6, VAV3, VCAN, VPS28

Decreased expression (48):
KLK8, SYBU, TSPAN12, DHCR24, DHCR7, CD320, FOLR1, MLLT11, SLPI, KLK7, MUC16, SQLE, MALL, HSPB8, GABRE, CEACAM1, KRT23, SPON1, TSPYL5, S100A9, CCT2, PRSS2, HMGCS1, DDIT4, HP,
PIK3R1, PRUNE2, INSIG1, DLK1, AUTS2, PON2, HSPA6, RGS2, MEIS2, ODC1, WT1, CFI, ABCB1, CLU, HSPH1, H2BC12L, LRIF1, NCALD, SLC25A13, LOC100505650, LAPTM4B, SRGN, PLAC8
